Organism: Homo sapiens
Source: Enrichr library LINCS L1000 Chem Pert Consensus Sigs
Set type: genes differentially expressed after treatment with a drug or compound
Resource: https://maayanlab.cloud/sigcom-lincs/#/Download

Up-regulated or higher (244):
LTB, CNOT4, PODXL, ASAP2, ZHX2, TGFBI, PDE4B, ABHD2, RBP1, SLC6A8, DHRS2, GANAB, PTP4A3, BACE2, ARPP19, RRS1, CEACAM8, IQCK, IGHMBP2, CDK14, SORD, IL7R, OLFM1, EPHX2, SLCO3A1,
AZIN1, ABHD6, ALDH5A1, ELAC2, CXCL3, RARRES2, GSTA1, TYMS, SOCS2, CHST7, G0S2, ADM, ZNF551, P4HA1, CHD7, HILPDA, TPD52, HEY1, DNAJC16, AGT, TFRC, PGAM1, NOTCH3, GLUL, CXCR4,
MMP12, SMAD3, DNALI1, BIRC3, MXI1, USP18, HSPE1, DNAJA1, NUP205, TVP23B, F12, ECHDC3, RCBTB2, MAN1C1, CFI, SERPINA5, ZNF532, SULT1A1, RIPK4, LTBP1, NR4A2, FSCN1, MDK, GPM6B, PIK3CA,
IFITM1, SNRPE, IL1RAP, FN1, NPTXR, FPGS, HLA-B, KLHDC8A, PLXDC1, SLC27A3, COL18A1, KCTD3, ITM2C, PLVAP, ENO2, LTF, TATDN2, SIRT3, EFNB2, CYTIP, CD163, ATP5ME, MMP9, A2M, NKX3-1,
CXCL2, NPIPA1, SOX11, IGF1, CSRP2, C3, SET, EEF1E1, TAPBP, TRAM2, CXCL8, NTRK2, CES2, KYNU, CBX1, COCH, CASP3, P2RY10, DNAJA3, PEG3, GPI, EIF5A, COXFA4L2, MMP3, PKP1,
METRN, RARRES1, TREM1, CLU, DSP, RGCC, TMSB15A, ZNF281, ADO, TMEM45A, ACOX2, RAB14, FRZB, ZNF3, GPM6A, FXYD1, SYT1, MEIS1, GRK5, LEF1, TF, BRD3OS, SLC37A4, CRABP2, DPYSL3,
CFB, ZNF395, NDUFV2, BEX4, CXCL5, PDE2A, CDH1, C5AR1, MSX1, USP7, NQO2, DFFB, BPI, CP, ST6GAL1, ORM1, SLC2A5, AQP3, TNFAIP6, VEGFA, OLFML2B, LOX, NR2F2, BTG1, CXADR,
KDM5A, ZCCHC2, LRRC1, C1R, CDH3, CD69, DHRS3, KAT6A, RESF1, COTL1, IGFBP5, CSPG5, COBL, FXYD3, ZNF586, FGR, NELL2, APOE, FNBP1, KLK3, CEP104, IFITM3, RASSF2, CAST, MSMB,
CHI3L2, ALOX5, PLA2G2A, DRC9, PERP, MAOB, BRD2, ITIH3, RAB31, IFITM2, MMP8, UNC119B, GALNT12, CASP7, ALB, MMD, NRN1, KCNN3, ANG, CRTC3, ANGPT2, ABLIM1, CAMK2N1, LRIG1, PRKCSH,
PI3, GPER1, PTDSS1, CHN1, NCAN, YME1L1, RETN, CAV1, ALDH1A3, PTPRK, TACSTD2, ISG15, CHST15, CSGALNACT1, PLOD2, SERPINA3, SH3YL1, SERPINF1, SLC35D1

Down-regulated or lower (247):
ARMCX1, PLS3, TUSC3, IL13RA2, FHL1, RAB32, GGT1, CXCL14, DSG3, HTR2B, HACD1, HK1, CACNA2D2, FBN2, CPM, S100A9, KLF4, NR1D2, RAB23, ABCC5, HOPX, NEBL, C2CD5, GPNMB, VTI1B,
ECHDC1, TSPAN13, ZBED2, GRB14, CTBP2, PDZK1, GALC, GPX3, LIPG, IFI16, PYGB, QDPR, MFAP5, RBM3, GSTP1, PHLDA2, SPINK2, FAM3C, PRSS3, TPO, KDELR3, CDKN2A, IGSF3, FAM50A, ATG3,
SCO2, LTA4H, RCAN2, AREG, DMD, AKR1B10, SPINK1, CRYAB, GALNT14, DCXR, HADH, TM4SF4, MYH11, NEFM, BCHE, MYOF, ENPP2, STUB1, ADH1B, TCEAL9, TIMM22, FARP1, SEL1L3, ADAMTS3, CREB1,
RGS5, CDC20, ADAMTS1, RBPMS, IRF8, ELOVL1, TNFSF10, PON3, FLRT3, KCNJ15, FIBP, HHEX, SLC34A2, AMOTL2, ELANE, CXCL9, FGD6, ZNF106, CST3, TUFT1, GGNBP2, NAV3, ADGRL2, MAGED1, SNAP23,
BMP2, SATB1, HIPK3, HIGD1A, PLEKHA5, MAMLD1, PKD2, DERA, SFTPD, GPC4, MAP7D1, SYNRG, BLVRB, PLAT, SCPEP1, IFI27, S100A8, PROM1, AKR1C3, SLC19A2, PSMB3, MBOAT7, NPRL2, ALDH1A1, PER2,
GSTM3, UPP1, GZMB, AMIGO2, BLVRA, SFTPC, KDM5D, ABCA3, SLIT2, RPS4Y1, MATN2, LMO3, E2F2, CTNND1, COL4A3, GOLGA8H, COMMD8, STMN2, NPC2, DEFB1, DNAJC6, LGALS4, HLA-DMB, TKT, TPK1,
ASNS, QPCT, LDHB, OSBPL10, FUT8, SERPINB1, CXCL12, MITF, ME3, NOTCH2NLA, ARMCX2, MXRA7, BAX, KLHL21, SFN, LMCD1, NMNAT2, MGLL, ETV5, GPX2, HSPA6, KCNK1, SRPX, SPRY2, RHOBTB3,
C4BPA, POSTN, HSD17B11, ADAMTS5, MEF2C, ADGRF5, MAGEA6, ZNF185, SFRP1, DKK1, ATP10D, HSPB8, SPSB3, TLR4, SERPINA1, KLF11, CTH, HGF, TYRP1, TLE1, OPTN, TXNDC9, G6PD, SFTPA2, NNMT,
CTSV, XYLT1, L1CAM, MACF1, PVALB, RGS4, KCTD14, CDC42EP3, VIM, SLCO2A1, ANKRD1, UTRN, ATP6V1D, MAOA, KCNJ16, TSPO, PDZRN3, CDHR1, CFD, MS4A6A, COL4A6, ANGPT1, EAF2, MTMR11, SUPV3L1,
RNH1, CTSC, VAT1, LMNA, CCN1, KRT7, ID1, TGFBR2, DLG1, ATP2A2, DEPTOR, DLC1, PLA1A, STK17A, SOSTDC1, ATP8A1, RDH11, ADAM28, MLPH, MZT2A, AKR1C1, FZD5

Gene list: Nizatidin
